Gene list: Perturb_13677_KD_DHX9_SRP018815
Species: Homo sapiens
Database: Harmonizome dataset PerturbAtlas Signatures of Differentially Expressed Genes for Gene Perturbations
Description: KD perturbation targeting DHX9 in NB1 cell line (Study accession: SRP018815) (PerturbAtlas)
Set type: gene perturbation
Association: gene-gene perturbation associations by differential expression of gene A following perturbation of gene B
Measurement: gene expression by RNA-seq

Increased expression (100):
NOTCH3, SPATS2L, FNDC5, TEAD2, EPHB4, SOX4, IGFBP5, SPATA31H1, FN1, VASH2, FGFRL1, APOLD1, FZD2, PBXIP1, PLPPR3, GALNT17, MRC2, OLFM2, ACSF2, CBX2, GNG7, COL11A2, LOXL2, SOX11, KIF1C,
IGSF9, STING1, ITGB5, PLAC1, CXCL12, LRP1, EFNA4, TRIM36, CADPS, TRIP6, YPEL1, NTSR1, CDON, MEIS3, CERS4, YAP1, TMSB10, LRRN2, ISLR, MMP2, ZCCHC24, DLX5, ANKFY1, NFATC4, TGIF2,
HIP1, THSD1, FBN2, CEMIP2, GRIK3, CMTM3, SH3PXD2B, DLL1, DEFA6, SLAIN1, CXCR4, FBLN1, CASQ1, ZNF251, VANGL2, PSD2, SPOCK1, DENND2A, GRIP2, TP53, CPAMD8, CDC42EP3, ANO6, DDAH2, RBM3,
MCUB, DCAKD, COL4A1, IQGAP2, TP53I11, IGFBPL1, PLXDC1, RND3, DLL3, SYNGR4, LOXL1, ADAMTS7, C1R, DPYSL4, TSHZ2, TCF7L2, COMT, PPP2R3A, ADGRA2, R3HDM2, MED22, LHPP, CAPN1, CCDC71L, STK38

Decreased expression (100):
PIRT, GDF15, HSPB8, NUDT21, PI15, TSPAN7, HCN1, NPTX1, RAB3C, SNAP25, LAMC1, SLC1A5, SERPINF1, EIF1, ADSL, RASD2, GAP43, CTSB, NPTXR, DDAH1, EMILIN1, ABCG1, LINGO1, KCNT1, BMP7,
KCNK1, DUSP6, PDLIM4, PXDN, DNAJC12, AGT, SCRG1, PTPRN, DHX9, PTPRJ, SLC7A11, NPTN, GCH1, ACHE, SERPINE1, RETREG1, FUT1, SGPP2, PHTF2, NRN1, TMEM255A, CALCB, NSG2, TRIM2, EMC10,
SLC18A3, TMEM59L, FAM167A, NUPR1, LAMA5, STC2, SYT4, ISLR2, CYB561, DYNC1LI2, EPAS1, PPP2R2C, GOT1, CPLX2, GTPBP2, YWHAG, RYR1, BCAN, SMAD9, CPE, PCDHGC5, MTHFD2, DARS2, ALCAM, SDC2,
PCSK1, PRSS12, TCEAL7, CDC42EP1, MAP7D2, CTDSPL, PARM1, SEL1L3, IARS1, CHAC1, NQO2, OGDHL, CLSTN3, PAM, RRM2B, CEL, TMEM181, TRIM67, SEMA3C, NGFR, GABBR1, HABP4, BPNT2, TMEM151A, PTPRR
